Organism: Homo sapiens
Source: Enrichr library LINCS L1000 Chem Pert
Set type: genes differentially expressed after treatment with a drug or compound
Resource: https://clue.io/

Up-regulated or higher (27):
RAB11FIP2, ERAP1, ANXA11, APOE, NTRK2, ASAP3, CGGBP1, PGM5, KLHDC8A, IER3IP1, ZNF10, CCDC91, CNOT8, PRLH, ATP2A3, ARMH3, LYN, CREBBP, NRTN, NRSN2, CDK19, ERG28, CNOT3, GGCX, MEF2C,
NR4A3, DLGAP2

Down-regulated or lower (35):
- ACSL5 (acyl-CoA synthetase long chain family member 5)
- ADAM5 (ADAM metallopeptidase domain 5 (pseudogene))
- AKR1B1 (aldo-keto reductase family 1 member B)
- AMIGO2 (adhesion molecule with Ig like domain 2)
- BCAT1 (branched chain amino acid transaminase 1)
- BCL2L10 (BCL2 like 10)
- CCL5 (C-C motif chemokine ligand 5)
- CHRNG (cholinergic receptor nicotinic gamma subunit)
- CYLD (CYLD lysine 63 deubiquitinase)
- DSP (desmoplakin)
- ELK4 (ETS transcription factor ELK4)
- FBXW10B (F-box and WD repeat domain containing 10B)
- GP2 (glycoprotein 2)
- GRM5 (glutamate metabotropic receptor 5)
- HTR5A (5-hydroxytryptamine receptor 5A)
- IKBKE (inhibitor of nuclear factor kappa B kinase subunit epsilon)
- JPT2 (Jupiter microtubule associated homolog 2)
- LAGE3 (L antigen family member 3)
- LHCGR (luteinizing hormone/choriogonadotropin receptor)
- MYL9 (myosin light chain 9)
- PLEKHH3 (pleckstrin homology, MyTH4 and FERM domain containing H3)
- PNKP (polynucleotide kinase 3'-phosphatase)
- POLR1HASP (POLR1H antisense, pseudogene)
- TRAM2 (translocation associated membrane protein 2)
- TXNRD1 (thioredoxin reductase 1)
- VPS26C (VPS26 endosomal protein sorting factor C)
- ZNF783 (zinc finger protein 783)
- ZNF93 (zinc finger protein 93)
- ZNHIT2 (zinc finger HIT-type containing 2)
- ZP2 (zona pellucida glycoprotein 2)
- ZPBP (zona pellucida binding protein)
- ZRSR2 (zinc finger CCCH-type, RNA binding motif and serine/arginine rich 2)
- ZSCAN12 (zinc finger and SCAN domain containing 12)
- ZYX (zyxin)
- ZZEF1 (zinc finger ZZ-type and EF-hand domain containing 1)

Set: CPC013 ASC 24H-s1148-10.0
